Gene list: LJP005 MCF7 24H-TG-101348-0.37
Species: Homo sapiens
Database: Enrichr library LINCS L1000 Chem Pert
Set type: genes differentially expressed after treatment with a drug or compound
Resource: https://clue.io/

Up-regulated or higher (15):
- ABHD2 (abhydrolase domain containing 2, acylglycerol lipase)
- ALDOC (aldolase, fructose-bisphosphate C)
- BEX3 (brain expressed X-linked 3)
- DKK1 (dickkopf Wnt signaling pathway inhibitor 1)
- EAPP (E2F associated phosphoprotein)
- FLRT3 (fibronectin leucine rich transmembrane protein 3)
- GSTM3 (glutathione S-transferase mu 3)
- ITPRID2 (ITPR interacting domain containing 2)
- KCNJ16 (potassium inwardly rectifying channel subfamily J member 16)
- MATN2 (matrilin 2)
- MTUS1 (microtubule associated scaffold protein 1)
- PTGS2 (prostaglandin-endoperoxide synthase 2)
- RPS11 (ribosomal protein S11)
- SCD (stearoyl-CoA desaturase)
- TNFRSF21 (TNF receptor superfamily member 21)

Down-regulated or lower (28):
- HLA-DQB1 (major histocompatibility complex, class II, DQ beta 1)
- IGL (immunoglobulin lambda locus)
- PI3 (peptidase inhibitor 3)
- VNN1 (vanin 1)
- TDO2 (tryptophan 2,3-dioxygenase)
- CTSZ (cathepsin Z)
- SOD2 (superoxide dismutase 2)
- MMP12 (matrix metallopeptidase 12)
- PTN (pleiotrophin)
- BHLHE41 (basic helix-loop-helix family member e41)
- CXCL2 (C-X-C motif chemokine ligand 2)
- TMEM158 (transmembrane protein 158)
- SFRP4 (secreted frizzled related protein 4)
- ENC1 (ectodermal-neural cortex 1)
- HOXA10 (homeobox A10)
- SLC39A8 (solute carrier family 39 member 8)
- CD52 (CD52 molecule)
- DHRS2 (dehydrogenase/reductase 2)
- GADD45B (growth arrest and DNA damage inducible beta)
- LOXL1 (lysyl oxidase like 1)
- CNN3 (calponin 3)
- AMIGO2 (adhesion molecule with Ig like domain 2)
- TRAF5 (TNF receptor associated factor 5)
- SPINK1 (serine peptidase inhibitor Kazal type 1)
- TSPAN8 (tetraspanin 8)
- CCN1 (cellular communication network factor 1)
- TCF4 (transcription factor 4)
- SPP1 (secreted phosphoprotein 1)
